Set: BA-50-HH67_0.01uM
Species: Homo sapiens
Database: Harmonizome dataset NIBR DRUG-seq U2OS MoA Box Gene Expression Profiles
Description: Dose=0.01uM, Tomatidine (Novartis, 65576)
Link: https://pubchem.ncbi.nlm.nih.gov/compound/65576
Set type: drug perturbation
Association: gene-drug perturbation associations by differential expression of gene following drug perturbation
Measurement: gene expression by RNA-seq

Increased expression (1):
- ARF1 (ARF GTPase 1)
